Organism: Homo sapiens
Source: Harmonizome dataset NIBR DRUG-seq U2OS MoA Box Gene Expression Profiles
Set type: drug perturbation
Association: gene-drug perturbation associations by differential expression of gene following drug perturbation
Measurement: gene expression by RNA-seq

Increased expression (30):
- MYL6 (myosin light chain 6)
- SERTAD1 (SERTA domain containing 1)
- THOC6 (THO complex subunit 6)
- SELENOW (selenoprotein W)
- UPK1A (uroplakin 1A)
- VAPA (VAMP associated protein A)
- ATOX1 (antioxidant 1 copper chaperone)
- S100A6 (S100 calcium binding protein A6)
- RPL30 (ribosomal protein L30)
- GPC1 (glypican 1)
- STOML2 (stomatin like 2)
- RPS9 (ribosomal protein S9)
- LSM7 (LSM7 homolog, U6 small nuclear RNA and mRNA degradation associated)
- RPS13 (ribosomal protein S13)
- FAU (FAU ubiquitin like and ribosomal protein S30 fusion)
- RPL18A (ribosomal protein L18a)
- TMSB4X (thymosin beta 4 X-linked)
- RPS29 (ribosomal protein S29)
- NOP10 (NOP10 ribonucleoprotein)
- CD151 (CD151 molecule (Raph blood group))
- ZMPSTE24 (zinc metallopeptidase STE24)
- KLRC2 (killer cell lectin like receptor C2)
- MEIS2 (Meis homeobox 2)
- TNNI3 (troponin I3, cardiac type)
- TSTD1 (thiosulfate sulfurtransferase like domain containing 1)
- S100A2 (S100 calcium binding protein A2)
- NDUFA11 (NADH:ubiquinone oxidoreductase subunit A11)
- MZT2A (mitotic spindle organizing protein 2A)
- PLEC (plectin)
- C19orf33 (chromosome 19 open reading frame 33)

Decreased expression (47):
- ID1 (inhibitor of DNA binding 1)
- GNPTG (N-acetylglucosamine-1-phosphate transferase subunit gamma)
- CNOT10 (CCR4-NOT transcription complex subunit 10)
- FANCD2 (FA complementation group D2)
- DHRS2 (dehydrogenase/reductase 2)
- ADRM1 (ADRM1 26S proteasome ubiquitin receptor)
- RAB4A (RAB4A, member RAS oncogene family)
- MROH6 (maestro heat like repeat family member 6)
- FLNC (filamin C)
- TBC1D24 (TBC1 domain family member 24)
- CLPTM1L (CLPTM1 like)
- TP53BP1 (tumor protein p53 binding protein 1)
- GALNS (galactosamine (N-acetyl)-6-sulfatase)
- TALDO1 (transaldolase 1)
- TRIP13 (thyroid hormone receptor interactor 13)
- REPIN1 (replication initiator 1)
- CRTC1 (CREB regulated transcription coactivator 1)
- WDR1 (WD repeat domain 1)
- VCP (valosin containing protein)
- SH3PXD2A (SH3 and PX domains 2A)
- NRIP3 (nuclear receptor interacting protein 3)
- ZNF276 (zinc finger protein 276)
- GNS (glucosamine (N-acetyl)-6-sulfatase)
- TTC7A (tetratricopeptide repeat domain 7A)
- ASPH (aspartate beta-hydroxylase)
- VAC14 (VAC14 component of PIKFYVE complex)
- LRSAM1 (leucine rich repeat and sterile alpha motif containing 1)
- RRP12 (ribosomal RNA processing 12 homolog)
- PKM (pyruvate kinase M1/2)
- EXOC4 (exocyst complex component 4)
- SLC35F2 (solute carrier family 35 member F2)
- MORF4L2 (mortality factor 4 like 2)
- ID3 (inhibitor of DNA binding 3)
- WWC1 (WW and C2 domain containing 1)
- DNAJC5 (DnaJ heat shock protein family (Hsp40) member C5)
- USP3 (ubiquitin specific peptidase 3)
- HSPA8 (heat shock protein family A (Hsp70) member 8)
- DGUOK (deoxyguanosine kinase)
- ENKD1 (enkurin domain containing 1)
- MPRIP (myosin phosphatase Rho interacting protein)
- SLC1A5 (solute carrier family 1 member 5)
- CLU (clusterin)
- HLA-B (major histocompatibility complex, class I, B)
- TTI1 (TELO2 interacting protein 1)
- SAMM50 (SAMM50 sorting and assembly machinery component)
- FUNDC1 (FUN14 domain containing 1)
- EPB41L3 (erythrocyte membrane protein band 4.1 like 3)

Gene set: BA-56-QV45_0.1uM
Dose=0.1uM, Dorsomorphin, AMPK Inhibitor targeting PRKAA1 (Novartis, 11524144)
Link: https://pubchem.ncbi.nlm.nih.gov/compound/11524144
